CPC016 A375 6H-nnc 55-0396 dihydrochloride-10.0
Homo sapiens, Enrichr library LINCS L1000 Chem Pert

Set type: genes differentially expressed after treatment with a drug or compound
Resource: https://clue.io/

Up-regulated or higher (57):
- ZWINT (ZW10 interacting kinetochore protein)
- ADH5 (alcohol dehydrogenase 5 (class III), chi polypeptide)
- MTMR7 (myotubularin related protein 7)
- PTK2B (protein tyrosine kinase 2 beta)
- SLC35E2A (solute carrier family 35 member E2A (pseudogene))
- CHRDL1 (chordin like 1)
- C5 (complement C5)
- NQO2 (N-ribosyldihydronicotinamide:quinone dehydrogenase 2)
- ZNF132 (zinc finger protein 132)
- CCDC40 (coiled-coil domain 40 molecular ruler complex subunit)
- HSD17B11 (hydroxysteroid 17-beta dehydrogenase 11)
- ATP2A3 (ATPase sarcoplasmic/endoplasmic reticulum Ca2+ transporting 3)
- ATXN10 (ataxin 10)
- RIMS2 (regulating synaptic membrane exocytosis 2)
- ZNF148 (zinc finger protein 148)
- DLGAP4 (DLG associated protein 4)
- NR0B1 (nuclear receptor subfamily 0 group B member 1)
- AOC2 (amine oxidase copper containing 2)
- NAXD (NAD(P)HX dehydratase)
- SRPK3 (SRSF protein kinase 3)
- PLSCR2 (phospholipid scramblase 2)
- ERLIN1 (ER lipid raft associated 1)
- MPZL1 (myelin protein zero like 1)
- NR3C1 (nuclear receptor subfamily 3 group C member 1)
- CA14 (carbonic anhydrase 14)
- DICER1 (dicer 1, ribonuclease III)
- NRG1 (neuregulin 1)
- BHLHE40 (basic helix-loop-helix family member e40)
- HLTF (helicase like transcription factor)
- GNB5 (G protein subunit beta 5)
- SNAPC3 (small nuclear RNA activating complex polypeptide 3)
- SIKE1 (suppressor of IKBKE 1)
- BATF (basic leucine zipper ATF-like transcription factor)
- SLC38A6 (solute carrier family 38 member 6)
- ARID4B (AT-rich interaction domain 4B)
- DNMT3L (DNA methyltransferase 3 like)
- PLXDC1 (plexin domain containing 1)
- SERPINB3 (serpin family B member 3)
- RGS9 (regulator of G protein signaling 9)
- PODXL (podocalyxin like)
- CMAS (cytidine monophosphate N-acetylneuraminic acid synthetase)
- AKR1C2 (aldo-keto reductase family 1 member C2)
- SNCA (synuclein alpha)
- SMC1A (structural maintenance of chromosomes 1A)
- NPM1 (nucleophosmin 1)
- DSG2 (desmoglein 2)
- ULK2 (unc-51 like autophagy activating kinase 2)
- CBFA2T2 (CBFA2/RUNX1 partner transcriptional co-repressor 2)
- ASRGL1 (asparaginase and isoaspartyl peptidase 1)
- CRTC3 (CREB regulated transcription coactivator 3)
- SSTR3 (somatostatin receptor 3)
- CDHR1 (cadherin related family member 1)
- FERRY3 (FERRY endosomal RAB5 effector complex subunit 3)
- HFE (homeostatic iron regulator)
- CBLL1 (Cbl proto-oncogene like 1)
- ITSN2 (intersectin 2)
- GUF1 (GTP binding elongation factor GUF1)

Down-regulated or lower (9):
- ANKRA2 (ankyrin repeat family A member 2)
- APOA1 (apolipoprotein A1)
- BCL7A (BAF chromatin remodeling complex subunit BCL7A)
- DYNLL1 (dynein light chain LC8-type 1)
- FAT1 (FAT atypical cadherin 1)
- HLA-DMA (major histocompatibility complex, class II, DM alpha)
- IFNA2 (interferon alpha 2)
- POP4 (POP4 ribonuclease P/MRP subunit)
- SPR (sepiapterin reductase)
